Gene list: Runx1 Stabilizes Epithelial Prevents GSE85857 1
Species: Homo sapiens
Database: Enrichr library RNAseq Automatic GEO Signatures Human
Study: GSE85857
Set type: genes differentially expressed between conditions of a GEO RNA-seq study

Up-regulated or higher (250):
ABHD2, ACTA2, ADAM19, ADAMTS12, ADAMTS6, AFAP1L2, AL513122.2, AMIGO2, ANKRD1, ANTXR2, ANXA6, APCDD1, ARHGAP22, ARHGAP31, ARL4C, ARMCX1, ARNT2, ATP13A2, ATP1B1, AXIN2, AXL, BDNF, BMERB1, BMP4, BNC2,
C1QTNF1, CADM1, CCDC190, CCNJL, CD274, CD70, CD99L2, CDH11, CDH2, CDH4, CDR2, CDYL2, CEMIP, CEMIP2, CH17-140K24.5, CHST10, CHST2, CHSY3, CLTCL1, CMTM3, CNN3, COL12A1, COL1A1, COL1A2, COL3A1,
COL4A4, CORO2B, CYTL1, DAB2, DAPK1, DDAH1, DKK2, DKK3, DNAJC6, DOCK11, DPYSL3, EDIL3, EEIG2, EHD3, ENO2, EPHB6, ESM1, ETV1, F13A1, FADS2, FAM89B, FAT3, FAT4, FBLIM1, FBN1,
FBN2, FGF1, FHL2, FILIP1L, FLG, FLNA, FLRT2, FN1, FNDC10, FRMD5, FRMD6, FSTL1, FZD2, GAB2, GALNT10, GALNT5, GAS6, GLT8D2, GNG11, GNG2, GPR161, GSN, GYPC, HLA-A, HMCN1,
HOXB2, HOXB4, HTR1D, HTR7, IGFBP4, IGFBP5, IGFBP7, IKBIP, ITPRID2, JPH2, KCNMA1, KCNMB4, KCNQ5, KIF13A, LHX9, LMOD1, LOXL1, LPCAT2, LTBP2, LUM, LYPD1, LYPD6, MAP1B, MARCKS, MDGA1,
ME3, MFAP5, MFGE8, MGP, MICAL2, MMP16, MMP2, MN1, MOXD1, MRAS, MSRB3, MTCL1, MYL9, MYLK, MYO7B, NANOS1, NECTIN3, NKX3-1, NLRC5, NOG, NRP1, NT5DC3, NTM, NUAK1, OLFML2B,
OLFML3, P3H3, PARVA, PCDHA12, PCDHA6, PCDHAC1, PCDHAC2, PCDHB10, PCDHB11, PCDHB12, PCDHB14, PCDHB4, PCDHB5, PCDHB7, PCDHB8, PCDHGB1, PCDHGB2, PCYT1B, PDCD1LG2, PDE1C, PDGFB, PDLIM7, PKIA, PLAU, PLCXD2,
PLPP4, PMP22, PNMA2, POSTN, PRICKLE1, PROS1, PRR5L, PRRX1, PRSS23, RAB30, RAB31, RASSF8, REEP1, RGS4, RIGI, RNF175, RPS6KA2, RTL5, SACS, SCCPDH, SCN5A, SEMA5A, SERPINE2, SERTAD4, SGCB,
SH3RF2, SHISA2, SHISAL1, SLC1A4, SLC29A1, SLC35F3, SLC8A1, SLIT3, SLITRK4, SPOCD1, SPOCK1, STC2, SULF1, SYDE1, SYNC, SYNPO, SYNPO2, SYT1, TAGLN, TCEAL9, TCF4, TGFB1I1, TGM2, THBS1, THBS2,
TIMP2, TLE4, TLN2, TLR4, TMEM158, TMEM178B, TMEM255B, TMEM98, TMSB15A, TOX2, TPM1, TRAM2, TSPAN5, TUBA1A, UGDH, VCAN, VIM, WNT5A, WNT5B, ZEB1, ZNF358, ZNF518B, ZNF606, ZNF703, ZNF704

Down-regulated or lower (250):
TJP3 PPIP5K1 RCOR1 EPAS1 ADCY3 IL20RB EXOC4 COL17A1 ADAMTSL4 SLC35A1 SH3PXD2A RASAL1 ARRDC4 NSUN5P1 ZBTB7B IRF5 FOXO1 CRIP1 CRYBG1 S100A14 RXFP1 BMP5 TNNT1 PILRB SYT12
ZCCHC2 SLC7A5 CYP4F12 GRAMD1C BAG1 RORC NUP210 SERPINA5 FASN PRKCD ARHGAP26 TCIRG1 STAT6 SERPINB4 NFRKB ACSF2 DNAH11 C1orf116 GUCY1A1 DUSP16 TMEM63C ROBO1 ADGRF1 TENT5B TC2N
ID2 GSDMC HIBADH PMPCB OSBPL5 PI3 ABCA12 GPHN KRTCAP3 KSR1 SYT8 AQP3 TNFRSF11A ANXA8 RYR2 A2ML1 TRIM29 MROH6 CYP4F29P SIRPB2 PTP4A1 EPB41L4A FRMD4B PDE4B NSUN5P2
ADGRG6 LPIN3 S100P CSNK1E NCCRP1 PIM3 ADM5 ANKZF1 SLC6A14 TSHZ2 SYTL1 CSGALNACT1 GREP1 SSH3 PRR15L SAT1 AZGP1 TMT1A TMC6 PC CLCN2 MSH5-SAPCD1 ANPEP CDC42EP4 HSD11B2
C11orf86 ANK3 CLUH SEMA3B HOOK1 NOTCH1 AK4 SLC43A2 CKMT1B ATP6V1B1 PEX1 SLC44A5 AGR2 RAPGEF5 KAT2A AOC1 MAP3K5 KRIT1 CLPB LPCAT4 SNAI1 SCNN1A EFNA3 PMS2 TP63
SPTSSB LYPD3 AVPI1 POR NBEAL2 CCDC78 TLR1 DBT MINK1 MOCOS LRATD1 KCNQ3 LEMD1 PAN2 ABCB6 MCCC1 POT1 TMEM184A MYC PER2 RAPGEFL1 GRB7 WDR90 ARHGEF4 TLE3
BBOX1 SERPINA3 IQANK1 ADAM15 AZGP1P1 COQ8A ALS2CL EVPL PAIP2B LMTK2 CKMT1A PEX11A FXYD3 GLB1L2 PHEX CXCL2 COL4A6 EPHA1 PDCD4 CCN5 ARHGEF16 DLK2 ULK3 ANO9 EME2
TDRP PLIN4 CDK5RAP3 DLG5 PTGES CD55 FRRS1 KRT15 PRSS12 NOTCH3 SPTSSA ELMO3 CNNM4 NEBL ID1 PPARGC1B TCN1 TRPM4 PDZD2 GAREM1 CHI3L2 IRX5 ZNF692 CAPN8 UNC119
GSTZ1 DSG3 SLC26A6 MBNL3 ATP2B4 IRX3 SMOC1 HR AGK JAG2 DENND2D TNNI2 EPB41 TMEM45B EHF PIK3C2B IL17RE BICDL2 TAF4B PROM2 CA12 CSTA CYP4F3 FHIP2B EGFR
GUSB FOXI1 ABCC2 SULT4A1 SDHA EML2 METRN OSBP2 ETS2 SLC37A2 TOP1MT SPATA13 FER1L4 ZNF138 GRTP1 SERPINB3 HYAL1 DSG2 SH3YL1 CLDN8 REEP4 FAM13A SOX15 AP1G2 UNC5B
